Organism: Homo sapiens
Source: Enrichr library Old CMAP
Set type: genes differentially expressed after treatment with a drug or compound
Resource: http://www.broadinstitute.org/cmap/

Up-regulated or higher (100):
- PTPRU (protein tyrosine phosphatase receptor type U)
- MST1 (macrophage stimulating 1)
- ACADS (acyl-CoA dehydrogenase short chain)
- ICOSLG (inducible T cell costimulator ligand)
- SCAF4 (SR-related CTD associated factor 4)
- ZNF710 (zinc finger protein 710)
- GRIK5 (glutamate ionotropic receptor kainate type subunit 5)
- IBTK (inhibitor of Bruton tyrosine kinase)
- ACBD4 (acyl-CoA binding domain containing 4)
- CLTA (clathrin light chain A)
- DIO2 (iodothyronine deiodinase 2)
- ITPR2 (inositol 1,4,5-trisphosphate receptor type 2)
- PTPRN2 (protein tyrosine phosphatase receptor type N2)
- CRTC1 (CREB regulated transcription coactivator 1)
- IRF8 (interferon regulatory factor 8)
- BTN3A2 (butyrophilin subfamily 3 member A2)
- AGPAT4 (1-acylglycerol-3-phosphate O-acyltransferase 4)
- SPEG (striated muscle enriched protein kinase)
- SULF1 (sulfatase 1)
- CYP2C9 (cytochrome P450 family 2 subfamily C member 9)
- SH3BP2 (SH3 domain binding protein 2)
- CES3 (carboxylesterase 3)
- RAB31 (RAB31, member RAS oncogene family)
- TMPRSS6 (transmembrane serine protease 6)
- CCDC7 (coiled-coil domain containing 7)
- GPR22 (G protein-coupled receptor 22)
- ADGRL2 (adhesion G protein-coupled receptor L2)
- EPS8L1 (EPS8 signaling adaptor L1)
- DLX4 (distal-less homeobox 4)
- PASK (PAS domain containing serine/threonine kinase)
- PER1 (period circadian regulator 1)
- BAZ2A (bromodomain adjacent to zinc finger domain 2A)
- H6PD (hexose-6-phosphate dehydrogenase/glucose 1-dehydrogenase)
- RPS14 (ribosomal protein S14)
- COL5A1 (collagen type V alpha 1 chain)
- POM121 (POM121 transmembrane nucleoporin)
- PTPRF (protein tyrosine phosphatase receptor type F)
- ATG10 (autophagy related 10)
- ATXN2L (ataxin 2 like)
- FCGR2C (Fc gamma receptor IIc (gene/pseudogene))
- ZNF219 (zinc finger protein 219)
- RBMS3 (RNA binding motif single stranded interacting protein 3)
- COQ7 (coenzyme Q7, hydroxylase)
- DENND2A (DENN domain containing 2A)
- SH2D3A (SH2 domain containing 3A)
- FGF1 (fibroblast growth factor 1)
- MARK4 (microtubule affinity regulating kinase 4)
- PBX2 (PBX homeobox 2)
- CA9 (carbonic anhydrase 9)
- DBNDD1 (dysbindin domain containing 1)
- ARHGAP35 (Rho GTPase activating protein 35)
- OAZ3 (ornithine decarboxylase antizyme 3)
- ZNF528 (zinc finger protein 528)
- DCTN1 (dynactin subunit 1)
- PTP4A3 (protein tyrosine phosphatase 4A3)
- INO80D (INO80 complex subunit D)
- PDLIM5 (PDZ and LIM domain 5)
- SLC16A7 (solute carrier family 16 member 7)
- PHLDB1 (pleckstrin homology like domain family B member 1)
- ACTN3 (actinin alpha 3)
- WSB1 (WD repeat and SOCS box containing 1)
- MINDY1 (MINDY lysine 48 deubiquitinase 1)
- PPIL2 (peptidylprolyl isomerase like 2)
- COL1A1 (collagen type I alpha 1 chain)
- CEACAM6 (CEA cell adhesion molecule 6)
- GGA3 (golgi associated, gamma adaptin ear containing, ARF binding protein 3)
- CYTH3 (cytohesin 3)
- ZC2HC1C (zinc finger C2HC-type containing 1C)
- MEOX1 (mesenchyme homeobox 1)
- GRK3 (G protein-coupled receptor kinase 3)
- CEP152 (centrosomal protein 152)
- MATN3 (matrilin 3)
- ZHX3 (zinc fingers and homeoboxes 3)
- FAM131B (family with sequence similarity 131 member B)
- MYL11 (myosin light chain 11)
- NRF1 (nuclear respiratory factor 1)
- FBXO21 (F-box protein 21)
- IL6R (interleukin 6 receptor)
- CYSLTR2 (cysteinyl leukotriene receptor 2)
- CCL22 (C-C motif chemokine ligand 22)
- CREBZF (CREB/ATF bZIP transcription factor)
- NTRK2 (neurotrophic receptor tyrosine kinase 2)
- MMP14 (matrix metallopeptidase 14)
- DLX2 (distal-less homeobox 2)
- DGKA (diacylglycerol kinase alpha)
- AKAP8L (A-kinase anchoring protein 8 like)
- GPT (glutamic--pyruvic transaminase)
- RAD52 (RAD52 DNA repair protein)
- NPC1 (NPC intracellular cholesterol transporter 1)
- PLBD1 (phospholipase B domain containing 1)
- NF1 (neurofibromin 1)
- COL21A1 (collagen type XXI alpha 1 chain)
- UBE2I (ubiquitin conjugating enzyme E2 I)
- CFAP410 (cilia and flagella associated protein 410)
- ACVR1B (activin A receptor type 1B)
- APC (APC regulator of Wnt signaling pathway)
- RGS10 (regulator of G protein signaling 10)
- FBXO22 (F-box protein 22)
- KLRD1 (killer cell lectin like receptor D1)
- SEMA3B (semaphorin 3B)

Down-regulated or lower (100):
- ABHD8 (abhydrolase domain containing 8)
- ABTB2 (ankyrin repeat and BTB domain containing 2)
- AEN (apoptosis enhancing nuclease)
- AKR1B1 (aldo-keto reductase family 1 member B)
- ARHGEF26 (Rho guanine nucleotide exchange factor 26)
- ATF7IP2 (activating transcription factor 7 interacting protein 2)
- AUNIP (aurora kinase A and ninein interacting protein)
- BNC1 (basonuclin zinc finger protein 1)
- C1RL (complement C1r subcomponent like)
- CD79B (CD79b molecule)
- CDK3 (cyclin dependent kinase 3)
- CDKL3 (cyclin dependent kinase like 3)
- CHRNB1 (cholinergic receptor nicotinic beta 1 subunit)
- CLDN1 (claudin 1)
- CLN6 (CLN6 transmembrane ER protein)
- CMKLR2 (chemerin chemokine-like receptor 2)
- CNN1 (calponin 1)
- CORO1A (coronin 1A)
- CSF1R (colony stimulating factor 1 receptor)
- DDX6 (DEAD-box helicase 6)
- DGCR11 (DiGeorge syndrome critical region gene 11)
- DSPP (dentin sialophosphoprotein)
- EGLN2 (egl-9 family hypoxia inducible factor 2)
- ERN2 (endoplasmic reticulum to nucleus signaling 2)
- EVPL (envoplakin)
- FAM120C (family with sequence similarity 120 member C)
- FGF23 (fibroblast growth factor 23)
- FOXN2 (forkhead box N2)
- FSD1 (fibronectin type III and SPRY domain containing 1)
- GLS2 (glutaminase 2)
- GMIP (GEM interacting protein)
- GTF3C5 (general transcription factor IIIC subunit 5)
- H1-3 (H1.3 linker histone, cluster member)
- H2AJ (H2A.J histone)
- H2BC17 (H2B clustered histone 17)
- H3C1 (H3 clustered histone 1)
- H3C2 (H3 clustered histone 2)
- H3C8 (H3 clustered histone 8)
- HOXB9 (homeobox B9)
- HOXC8 (homeobox C8)
- IFNA17 (interferon alpha 17)
- IFT54 (intraflagellar transport 54)
- KANSL3 (KAT8 regulatory NSL complex subunit 3)
- KCNMB4 (potassium calcium-activated channel subfamily M regulatory beta subunit 4)
- KRT34 (keratin 34)
- KRT75 (keratin 75)
- LATS1 (large tumor suppressor kinase 1)
- LOC100288671
- LOC257152
- LOC51152
- LRRK1 (leucine rich repeat kinase 1)
- MACF1 (microtubule actin crosslinking factor 1)
- MAGEH1 (MAGE family member H1)
- MBL1P (mannose binding lectin 1, pseudogene)
- MFGE8 (milk fat globule EGF and factor V/VIII domain containing)
- MGC12488
- MGP (matrix Gla protein)
- MNX1 (motor neuron and pancreas homeobox 1)
- MUC2 (mucin 2, oligomeric mucus/gel-forming)
- MX1 (MX dynamin like GTPase 1)
- MYO1F (myosin IF)
- NACA2 (nascent polypeptide associated complex subunit alpha 2)
- NOL12 (nucleolar protein 12)
- NTSR1 (neurotensin receptor 1)
- ODF2 (outer dense fiber of sperm tails 2)
- OR2F1 (olfactory receptor family 2 subfamily F member 1)
- OR7E156P (olfactory receptor family 7 subfamily E member 156 pseudogene)
- OSBP2 (oxysterol binding protein 2)
- PDE6C (phosphodiesterase 6C)
- PDZK1 (PDZ domain containing 1)
- PEG3 (paternally expressed 3)
- PHKG2 (phosphorylase kinase catalytic subunit gamma 2)
- PITPNM1 (phosphatidylinositol transfer protein membrane associated 1)
- PLEKHA1 (pleckstrin homology domain containing A1)
- PLEKHA6 (pleckstrin homology domain containing A6)
- PLEKHM2 (pleckstrin homology and RUN domain containing M2)
- RELB (RELB proto-oncogene, NF-kB subunit)
- REM1 (RRAD and GEM like GTPase 1)
- RNF39 (ring finger protein 39)
- RUNX1-IT1 (RUNX1 intronic transcript 1)
- SCG2 (secretogranin II)
- SCUBE3 (signal peptide, CUB domain and EGF like domain containing 3)
- SH2D2A (SH2 domain containing 2A)
- SIRT6 (sirtuin 6)
- SLC18A2 (solute carrier family 18 member A2)
- SNTA1 (syntrophin alpha 1)
- SPTLC3 (serine palmitoyltransferase long chain base subunit 3)
- STAG3 (STAG3 cohesin complex component)
- TICAM1 (TIR domain containing adaptor molecule 1)
- TRMT9B (tRNA methyltransferase 9B (putative))
- TUT1 (terminal uridylyl transferase 1, U6 snRNA-specific)
- VWA1 (von Willebrand factor A domain containing 1)
- ZFHX3 (zinc finger homeobox 3)
- ZNF276 (zinc finger protein 276)
- ZNF37BP (zinc finger protein 37B, pseudogene)
- ZNF391 (zinc finger protein 391)
- ZNF415 (zinc finger protein 415)
- ZNF446 (zinc finger protein 446)
- ZNF667 (zinc finger protein 667)
- ZNF768 (zinc finger protein 768)

Set: chloramphenicol-5047
